Organism: Homo sapiens
Source: Enrichr library LINCS L1000 Chem Pert
Set type: genes differentially expressed after treatment with a drug or compound
Resource: https://clue.io/

Up-regulated or higher (141):
AKR1C3 GBE1 EXOG CCDC59 HSPH1 NRXN2 EPS8L1 HTR5A DSG2 APOE CAPN10 CD8B GYG2 CREG1 C11orf71 EDA CLCN7 ZNF451 CYP2R1 ISOC1 CPNE3 GOLGA1 FERMT2 REEP4 GRK6
BBIP1 CMPK1 CYP1A2 MTERF3 RPA1 COCH CDK17 PAGR1 CRISP1 DKFZP434A062 ITIH3 WASHC3 CEP72 CDKN2A KIF18B ATP5F1D RREB1 GTF2E2 COPZ2 DDX52 NPEPL1 ARID1A PRCP ATP5PF BSPRY
ARHGAP28 COPS8 PTK2B CPOX MIA2 CCHCR1 DICER1 REX1BD NOTCH1 BMP15 RETREG2 PRDX6 CAPN9 CLU ZNF492 WNT7A CRYGA C1QB HDAC6 CPNE6 DR1 GNAI3 COL1A1 KIR3DL1 PLS1
CST8 LAMA3 ADCK2 BIRC5 CHRDL1 CCND1 AQP4 PROS1 STUM UBE2C GADD45A NREP ANKRA2 FBXO24 CCDC144A NAXD LHFPL6 KANSL1L ACTB ACKR4 GNAT1 NPHS1 CD3E LRPAP1 CA5BP1
CTNNA1 ENSA ZNF443 LIMCH1 MELK DMTN TSR3 IGHM C1QA CEP68 CA14 ZNF586 DHRS12 AKAP8L ULK2 RENBP FBXL12 ENPP1 CYP3A43 COPS7B SKIC2 CA4 ZNF512B TAF7L CA12
ARL4C DKC1 CDC14B CCNA1 AKAP9 PPIB CCKBR PATJ ABR VCAM1 GRM1 DNAH3 WSB2 PVR PKLR NUDCD3

Down-regulated or lower (77):
- NTRK2 (neurotrophic receptor tyrosine kinase 2)
- NUP133 (nucleoporin 133)
- RUVBL1 (RuvB like AAA ATPase 1)
- METRN (meteorin, glial cell differentiation regulator)
- ADD3 (adducin 3)
- RPN1 (ribophorin I)
- ABHD17A (abhydrolase domain containing 17A, depalmitoylase)
- GPRASP3 (G protein-coupled receptor associated sorting protein family member 3)
- IFNA2 (interferon alpha 2)
- DDX3X (DEAD-box helicase 3 X-linked)
- NUSAP1 (nucleolar and spindle associated protein 1)
- DOCK6 (dedicator of cytokinesis 6)
- CDH18 (cadherin 18)
- KRT19P2 (keratin 19 pseudogene 2)
- CDC14B (cell division cycle 14B)
- EFCAB14 (EF-hand calcium binding domain 14)
- KNG1 (kininogen 1)
- GORASP2 (golgi reassembly stacking protein 2)
- FOXG1 (forkhead box G1)
- FGA (fibrinogen alpha chain)
- GNPDA1 (glucosamine-6-phosphate deaminase 1)
- JMJD6 (jumonji domain containing 6, arginine demethylase and lysine hydroxylase)
- BAHCC1 (BAH domain and coiled-coil containing 1)
- H3C8 (H3 clustered histone 8)
- BHLHE40 (basic helix-loop-helix family member e40)
- ADSL (adenylosuccinate lyase)
- PRR15L (proline rich 15 like)
- BBIP1 (BBSome interacting protein 1)
- SH3BP5 (SH3 domain binding protein 5)
- CCL22 (C-C motif chemokine ligand 22)
- CD52 (CD52 molecule)
- GRIN1 (glutamate ionotropic receptor NMDA type subunit 1)
- HRC (histidine rich calcium binding protein)
- C2CD2 (C2 calcium dependent domain containing 2)
- CLCNKB (chloride voltage-gated channel Kb)
- PCM1 (pericentriolar material 1)
- PPFIBP2 (PPFIB scaffold protein 2)
- ALX3 (ALX homeobox 3)
- DYRK1B (dual specificity tyrosine phosphorylation regulated kinase 1B)
- MAPKAPK2 (MAPK activated protein kinase 2)
- HROB (homologous recombination factor with OB-fold)
- ELAVL1 (ELAV like RNA binding protein 1)
- ERAP1 (endoplasmic reticulum aminopeptidase 1)
- ARHGAP25 (Rho GTPase activating protein 25)
- EXOSC4 (exosome component 4)
- TSPAN4 (tetraspanin 4)
- CASP3 (caspase 3)
- ALMS1 (ALMS1 centrosome and basal body associated protein)
- FBXO28 (F-box protein 28)
- CLTC (clathrin heavy chain)
- MPP3 (MAGUK p55 scaffold protein 3)
- ARHGEF40 (Rho guanine nucleotide exchange factor 40)
- PDE4DIP (phosphodiesterase 4D interacting protein)
- CLEC4M (C-type lectin domain family 4 member M)
- GRAMD1B (GRAM domain containing 1B)
- GOSR2 (golgi SNAP receptor complex member 2)
- AMACR (alpha-methylacyl-CoA racemase)
- IL1A (interleukin 1 alpha)
- TMCO1 (transmembrane and coiled-coil domains 1)
- FAM149B1 (family with sequence similarity 149 member B1)
- NRAS (NRAS proto-oncogene, GTPase)
- LYRM1 (LYR motif containing 1)
- KCNA6 (potassium voltage-gated channel subfamily A member 6)
- EXOSC2 (exosome component 2)
- AASDHPPT (aminoadipate-semialdehyde dehydrogenase-phosphopantetheinyl transferase)
- HFE (homeostatic iron regulator)
- KIAA0509
- VAV3 (vav guanine nucleotide exchange factor 3)
- NIPSNAP1 (nipsnap homolog 1)
- CAPZB (capping actin protein of muscle Z-line subunit beta)
- GAS2 (growth arrest specific 2)
- GNAZ (G protein subunit alpha z)
- BECN1 (beclin 1)
- B3GALT1 (beta-1,3-galactosyltransferase 1)
- ZC2HC1C (zinc finger C2HC-type containing 1C)
- CYP2A7P1 (cytochrome P450 family 2 subfamily A member 7 pseudogene 1)
- ACTR2 (actin related protein 2)

Gene list: CPC011 PC3 6H-trichostatin a-10.0
